Nitrazepam-310 mg/kg in CMC-Rat-Liver-1d
Rattus norvegicus, Enrichr library DrugMatrix

Set type: genes differentially expressed in rat or human cells and tissues after a compound
Resource: https://ntp.niehs.nih.gov/drugmatrix/

Up-regulated or higher (286):
Sds, Hp, Glyatl2, Pdlim1, Anapc11, Msmo1, Tmt1a, Cyp2c6, Urah, Minpp1, Pacc1, Ccdc47, Maob, Pgam1, Akr1a1, Cxcl1, Cmpk1, Itih3, Timm8a1, Lurap1l, Timm13, RGD1561181, Stbd1, Snrpb, Erlin1,
Dpp4, Tmem97, Ece1, Mgst1, Acox1, Sertad1, Aox1, Baat, Ugdh, Fabp1, Auh, Bag3, Ap2m1, Cmc1, Rida, Gadd45a, Rpl6, Cltc, Sorbs1, Sec11a, Khk, Tfrc, Pccb, Cbs, Baz1b,
Hmgcr, Hmgn1, Mgmt, Enpp2, RGD1565157, Psmb7, Cmbl, Psme2, Atp5mc1, Comt, Rbm10, Acaa2, Sod1, Uox, Mif, Hadhb, Cyp1a1, Cfi, Psme4, Cyp3a23-3a1, Enpp3, Rraga, Hprt1, Diaph1, Dus1l,
Arl1, Hadh, Mvd, Asgr1, Acox2, Tor1aip1, Idi1, Acadl, Bnip3l, RGD1564906, Tm4sf4, Rps11, Sts, Spp2, Nudt16, Ugp2, Cavin3, Hmgcs1, Serp1, Gne, Rps6, Degs1, Canx, Decr1, Hspb8,
Itih4, Psma1, Rbbp7, Isca2, Akr7a3, Fahd1, Nme1, Manba, Zfp36l1, Cox7a2l, Emc3, Hspa8, Polr2i, Txn1, Htra1, Hikeshi, Sult2a1, Dpyd, Prodh1, Thap3, Pcbp1, Cyp7a1, Ctbs, Mmp14, Snw1,
Hnrnpm, Sult1a1, Rps8, Aifm1, Osgin1, Sdcbp, Pyroxd2, Nrbp2, Rab29, Cand1, Tm9sf1, Tagln2, HSD3B, Slc10a1, Anxa1, Arg1, Serpina3n, Eif5, Psma2, Nr1h3, Adh4, Dars1, Tmem126a, Ppp4r3a, Tmem150a,
Cxcl11, Nupr1, Tnf, Acaa1b, Map2k5, Abcb11, Cert1, Abcb6, Tmem256, Tnfrsf1a, Tardbp, Mvk, Sft2d2, Ciao2a, Prdx1, Wbp1l, Herpud1, Fmo5, Cyp4f6, Pld2, Slc2a2, Ppm1b, Cyp51, Fh, Ak2,
Ptpn21, Pole4, Gstt3, Ung, Ehhadh, Slc22a1, Scarb1, Ndufa5, Prelid1, Pemt, Psma4, Adi1, Adra2b, Mfn2, Rps17, Ppcs, Ppp2ca, Vtn, Fahd2a, Sar1b, Klkb1, Net1, Cdh17, Cops4, Ugt2b15,
Ahcy, Cyp3a18, Ammecr1l, Cp, Ephx1, Acadm, Bckdhb, Ipo7, Jade1, Sult1e1, Use1, Psmd2, Ubqln1, Plpp2, Ak3, Rcl1, Gsta2, Pah, Selenbp1, Pgrmc1, Rpl10, Nlgn2, Alb, Cstb, Ccdc28a,
Cycs, Hsd17b2, Rab17, Eif2s1, Fbp1, Stat3, Gclm, Dnaja2, Gda, Cyp2e1, Mtarc2, Fth1, Esd, Cyp2c22, Oas1k, Alad, Tcp1, Cyb5a, Cib1, Cpn1, Xpo1, Cdh1, UGT1A6, Pnpla2, Apoe,
Vdac3, Prkd3, Ppa1, Gstm1, Gsta3, Tst, Gclc, Ubl3, Acsm2, Bola1, Cdc42, Pgap6, Grpel1, Psmd13, Mtss1, Cdv3l1, Acss2, Nfe2l2, Cyp2c11, Alcam, Acy1, Ywhah, Vim, Lamp1, Vegfa, Serpini2,
Hspe1, Psmb3, Cyp1a2, Psmd4, Cnn3, Acsl4, Snx3, Mat1a, Npm1, Ube2b

Down-regulated or lower (314):
Ldhal1, Kcne2, Bach1, Fbxo9, Pxmp2, Pabir1, Naxd, Pgrmc2, Gchfr, Slco1a1, Arap1, Yipf1, Pfdn5, Vkorc1, Dcxr, Pkdcc, Adipor2, Clu, Stac3, Rpl10a, Timm10, Ctsh, Cth, Fah, Mrpl30,
Phb2, Pdk2, Selenow, Eci3, Dpys, Akr1d1, Cdo1, Pfkfb1, C1qa, Ei24, Sigmar1, Gckr, Wfdc2, Mrps16, Smpd1, Insig2, Glod5, Rps20, Cyp2a2, Fasn, Lman1, Hao2, Rpl29, Cebpa, Pfdn1,
Rdh16, Hspa5, Slc37a4, Amfr, Rnls, Dio1, Adh1c, Echs1, Hal, Rdh5, C1qc, Gldc, Slc38a3, Upb1, Arf5, Hpn, Rps10, Nme2, Clp1, Gk, Gamt, Pnrc1, Tob2, Vps25, Nit2,
Ttc13, S100a16, Slc25a10, Mrfap1, Vmp1, Crot, Apoa5, Adtrp, C4bpb, Slc34a2, Nedd4l, Gjb1, Mtarc1, Prodh2, Nnt, Pnp, C4bpa, Rpl23, Urod, Lrp1, Ccdc126, Dmgdh, Cd74, Cideb, Ndufb5,
Sparc, Agt, Eef2, Alas2, Rpl39, Ftcd, Cd14, Sgta, Tmem176a, Rab38, Tpt1, Tnfrsf9, Dhtkd1, Smad5, Apoa2, Ldha, Slc22a18, Znrf1, Popdc2, Os9, Ca3, Tacr1, Mtch2, Acly, Csrp1,
Psmg1, Serping1, Guk1, Abhd2, Pklr, Crem, Clec4f, C1qbp, Msrb1, Cope, Rnaset2, Copz1, Sephs2, Chkb, St3gal6, Ndufb11, Atp5mc2, Cpb2, Ndufs7, Kynu, Mrpl15, Lhpp, Oaf, Acsl1, Atp5mf,
Cisd1, Bmal1, Ndufb8, P4hb, Serpina3c, Fkbp11, Icam1, Agpat2, Sec11c, Amacr, Ccz1, Notch2, Tspan12, Med11, Mrps7, Arl6ip5, Anapc5, Gnmt, Rps7-ps20, Stard10, Fgb, Raly, Pck1, Rarres2, Mrpl9,
G3bp2, Etfb, Rcbtb2, Ccl6, LOC302085, Pecr, C5l1, Rnf8, Pdcd6ip, Rbp1, Cnot8, Csad, Dgat2, Plpp3, Immt, Gc, Hsbp1, Apoc1, Macrod1, G6pc1, Ltap1, Hnrnpa1, Rpl32, Serpina3m, Rpsa,
Acads, Plg, Depp1, Iah1, Atp5mc3, Prph, Aadac, Hacl1, Serpina10, Rps15, LOC120101643, Retsat, Txndc15, Ninj1, Psmb9, Ddx6, Ldhd, Sdf2l1, Nptn, Mrps24, C1s, Arhgef19, Gabarap, Selenop, Tmbim6,
Sumo3, Mrpl11, Akap4, Dusp3, Psma6, Fcgrt, Tmed10, Cela1, Cdc50a, Eef1b2, Fads2, Pttg1ip, Aldh3a2, Dnajc15, Tubb4b, Vps51, Rack1, Fabp7, Mpnd, Sdhb, Col18a1, Rnase4, Sptbn1, Chka, Orm1,
Serpina11, Zfand6, Atp5po, Mrpl52, Cops9, Rpl35a, Bsg, Mpst, Ubxn6, Kcna2, Abcc6, Atp5pb, Nrep, Pgls, Clpx, Pon1, Sert1, Slc7a9, Avpr1a, Cxcl12, LOC679725, Ankrd13c, Hnrnpk, Kdelr2, Hacd2,
Rps19, Hand1, Atp5f1d, Tyrobp, Prl3a1, Tram1, Clta, Gbe1, Hsd17b6, Thada, C3, Psmc4, Pgk1, Akr1c14, Mpc1, Uqcrh, Hrg, Fetub, Pigr, Psme1, Smagp, Chst10, Ethe1, Bmp1, Clcn1,
Rpl12, Nt5e, Tmem205, Grhpr, Tent2, G0s2, Hoga1, Pts, Naxe, Tsc22d1, Ppp1r3c, Nsdhl, Apoa1, Sqor
